CPC017 PHH 24H-mrs 1334-10.0
Homo sapiens, Enrichr library LINCS L1000 Chem Pert

Set type: genes differentially expressed after treatment with a drug or compound
Resource: https://clue.io/

Up-regulated or higher (21):
AKIRIN2-AS1, AKR1A1, ALOX5AP, ARHGAP35, BEST2, CDK10, CYP2A6, ECEL1, ERC2-IT1, FEZ2, GAPDH, ITGB6, ITGBL1, MLNR, NFKBIA, NPR2, NR0B1, PTPRC, SLC11A2, ST8SIA3, VIPAS39

Down-regulated or lower (59):
IARS2, RAB11B, INVS, APOBEC3A, BAG3, AGPAT1, ANK1, CEACAM5, DSCR4, SLC26A1, CYP1A2, DHRS2, EIF4A1, ABCA2, FOXG1, PHKA1, CST6, PSMC6, ZNF79, GFAP, CLSTN1, NQO2, DUSP4, GNG5, HHEX,
ITPR2, ADA, CSTA, ZSCAN32, CHD5, ZNHIT6, CPA2, ANGEL2, CALU, MTCL1, ANK2, ZNF821, PRB1, AKAP17A, ZNF329, PSG3, ACTL7A, GNL3L, EXT1, CENPS, CDH1, EVL, BHMT2, COX7C, DNAH17,
TGFB2, CAPZB, STAT5B, CYP3A43, DPYD, CDC42EP1, DOCK6, ZNHIT3, CHN2
